AG-013608-6435
Homo sapiens, Harmonizome dataset CMAP Signatures of Differentially Expressed Genes for Small Molecules

Set type: small molecule perturbation
Association: gene-small molecule associations by differential expression of gene following small molecule perturbation
Measurement: gene expression by microarray

Increased expression (98):
ADAM12 ADAMTS9 ARHGAP44 ATP10B ATXN7 AUTS2 BRIP1 CACNA1H CALB1 CALD1 CD200 CD34 CDH19 CES3 COL11A2 COL13A1 COL7A1 COLEC12 CPD CXADR CYP24A1 DPY19L2P2 DRD5 DSPP EFNB3
ENOX1 FASTKD2 FGF9 FGFR1 FKBP10 FKSG49 GABBR2 GVINP1 HBEGF HNRNPUL2 HTR2A ICOSLG IGHG1 ITPR1 JPT2 KLF7 KMT5A KREMEN2 LAMB4 LILRB3 LINC00260 LMF2 LOC100286895 LRRC14 MECOM
MS4A2 MST1 NAB1 NAV3 NCR1 NOX4 NPHP1 NPIPB3 PFKFB2 PICALM PLEKHB1 PLSCR4 POM121L9P PPARD PRO2964 PROM1 PTPRE PTX3 RAB5C RBFOX2 RNF146 RRN3P1 RS1 S100A13 SATB2
SCD5 SCN11A SCN3A SENP3 SERHL2 SGPP1 SH3GL3 SLC17A2 SLC1A4 SYNE1 TBKBP1 TMC6 TMED9 TNC TNFRSF25 TSC2 VCAN ZBTB20 ZFHX2 ZKSCAN7 ZMIZ2 ZMYND8 ZNF702P

Decreased expression (99):
PLA2G4C, NR1D2, EPB41L5, LY6D, COPG2IT1, LRCH1, CAMKMT, CDC42EP1, ACTL8, CENPC, TANC2, SOX12, OBSCN, COPS7B, LDAF1, ARHGEF26, DNMT3A, CNTNAP1, CACNG1, SEMA4D, NRSN2, SLC68A1, HOXB2, UGT8, KIFC3,
FSHB, NNAT, S100A4, SRD5A3, RNF43, DCAF16, H3C2, NME5, CRABP1, XRCC2, ZNF639, VGF, PLCD1, H1-3, TXLNG, CLEC2D, DSC2, EGFL7, ZNF358, ACADS, NALF2, DEPDC1, HERC4, KIF3A, WDR62,
ETV6, TTC17, SMG1, ABCA7, SLC12A8, TASL, ACP3, PMCH, OMG, TM4SF5, C19orf73, H4C3, HMOX1, RBFOX1, B3GALT4, FKBP14, RASSF8, F3, CHRM3, CD302, DGCR5, SLC44A1, ZSCAN31, FOXRED2, CLN6,
RAMP3, SPINK4, SERPINE2, IRF2BP1, GPT, GATA4, WDR76, GABRA2, PLA2G3, PARP3, H1-4, POMT2, ANKRD13C-DT, TPM4, LHPP, GSTA3, OR2F1, SIX1, TMCC2, GTF2A1, EPHX2, NPFFR1, EMSY, DYSF
